Organism: Homo sapiens
Source: Enrichr library Diabetes Perturbations GEO 2022
Set type: genes differentially expressed in disease samples or models against controls
Resource: https://appyters.maayanlab.cloud/#/Gene_Expression_T2D_Signatures

Down-regulated or lower (172):
ACER1, ACOT1, ACOT2, ADAMTS13, ANGPTL4, ANKLE1, ANKRD35, ANKRD61, ANO3, ASGR1, ATF7IP2, ATP12A, AUNIP, BARX2, BLK, BPIFB1, CABP4, CACNA1B, CALML3, CCDC78, CCSAP, CEACAM20, CENPM, CHRNG, CHSY3,
CIMIP2B, CLDN18, CNGA3, CNIH2, COL11A1, COL27A1, COX6B2, CREB3L3, CRYGA, CXCL3, CYP27B1, DIAPH3, DKK1, DNAH10, DNAH8, DNAJB13, DOK6, DOK7, DPP6, E2F8, EPO, F2RL2, FABP1, FAM228A, FCRLB,
FGF18, FITM1, GAD1, GDF6, GGN, GLP2R, GPR26, GRM2, GSTA1, HEATR4, HES2, HMGCS2, HRNR, IDO1, INA, ISL1, JPH3, KBTBD13, KCNA4, KCNIP1, KCNJ9, KCNMB2, KIRREL2, KLF11, KNCN,
KNDC1, KNSTRN, KNTC1, LEFTY2, LGALS4, LRRN4CL, MAP3K19, MCIDAS, MFAP4, MNS1, MOGAT2, MPO, MROH7, MUC16, MUC5AC, NKAIN1, NODAL, NPAS1, NRK, OC90, OCA2, OIT3, P2RY4, P4HA3, PAQR6,
PATE2, PCK1, PCYT1B, PDE1B, PDE6H, PDK4, PGLYRP2, PHKG1, PIF1, PLIN5, PLK5, PON1, PPP1R1C, PRC1, PRDM12, PRF1, PRSS50, PRSS55, PSD2, PTPN5, PTPRT, PYCR1, R3HDML, REEP6, RGS8,
RIN1, RNF182, RNF39, RTBDN, RXFP3, SACK1D, SBK3, SCML2, SCN9A, SDR9C7, SELE, SIX3, SLC17A8, SLC25A25, SLC25A42, SNTG1, SP9, SPAG6, ST6GAL2, STAC3, SYCP2, TACR1, TDRD9, TFAP2C, TM4SF20,
TMC2, TMEM265, TMEM266, TMEM40, TNNI3, TNNT2, TPX2, TRIM6, TRIM75, TRO, TTK, TUBAL3, UCP2, UGT1A10, UGT1A9, UNC93A, VNN1, XKR4, XKRX, XRRA1, ZFP57, ZIC4

Gene list: GSE101657 Ctrl-KetogenicDiet Mm Kidney
Study: GSE101657
